Signature: VEGF
Species: Mus musculus
Database: PTMsigDB
Category: sites that change under a treatment, curated by PhosphoSitePlus

Proteins with sites that go up (4):
- Kdr (kinase insert domain protein receptor): Y1173 up; Y1212 up; PMID 18559514, 21242968, 20434959, 12023952
- Akt1 (Akt serine/threonine kinase 1): S473 up; PMID 14522830, 18851840
- Mapk1 (mitogen-activated protein kinase 1): T183 up; Y185 up; PMID 20434959, 20154271
- Plcg1 (phospholipase C, gamma 1): Y783 up; PMID 21242968, 20434959
